Organism: Homo sapiens
Source: Harmonizome dataset Carcinogenome Chemical Perturbation Carcinogenicity Signatures
Set type: small molecule perturbation
Association: gene-small molecule perturbation associations by differential expression of gene following small molecule perturbation
Measurement: gene expression by L1000 assay

Increased expression (12):
- MCOLN1 (mucolipin TRP cation channel 1)
- HDGFL3 (HDGF like 3)
- NUCB2 (nucleobindin 2)
- PNPLA6 (patatin like domain 6, lysophospholipase)
- CBR1 (carbonyl reductase 1)
- CEBPD (CCAAT enhancer binding protein delta)
- QTRT2 (queuine tRNA-ribosyltransferase accessory subunit 2)
- UGDH (UDP-glucose 6-dehydrogenase)
- DNAJC11 (DnaJ heat shock protein family (Hsp40) member C11)
- SLC61A1 (solute carrier family 61 member 1)
- PGC (progastricsin)
- TMEM109 (transmembrane protein 109)

Decreased expression (16):
MT1X PROM1 RBM34 CXADR TOMM20 GGPS1 AGL ACTR6 AMBN FAIM TEX14 CCDC90B SAP30BP METTL18 GBP2 EIF3H

Set: CRCGN015_HEPG2_48H:D01
serotonin 100.0 um perturbation at 48 h in HEPG2 (Carcinogenome)
